CPD003 PC3 6H-chlormadinone acetate-10.0
Homo sapiens, Enrichr library LINCS L1000 Chem Pert

Set type: genes differentially expressed after treatment with a drug or compound
Resource: https://clue.io/

Up-regulated or higher (65):
GABRA4, CCL18, ATOH1, FGA, CDH15, PIK3R4, GRIN2C, CDT1, SLC25A16, MBD2, ASH1L, GM2A, BEX4, DPT, BCAT1, PUDP, GPR37, EPHB2, PMP22, ATP6V1E1, CHD3, MIS18A, ARHGAP28, LYN, BRCA2,
NPBWR2, IFNA2, CEP97, CYP3A43, BAZ2A, APOC4, APEH, ERAL1, DIPK2B, KRT34, BTK, EPS8, ELK4, MAP3K3, CCDC92, RAP1GAP, ASGR2, TSC22D3, QTMAN, ATP9A, DNPH1, AKR1C1, LOX, DSP, PNLIPRP2,
BRD3, H2BC21, EPHA3, PSMG1, ATXN7L1, CASP10, CHI3L1, FAM234B, KLHL21, ADRA1A, BBS4, HFE, ARHGAP35, ADGRB3, DPM2

Down-regulated or lower (56):
ACLY ACSBG1 ALDH7A1 ATP6V0A1 CCL5 CCR1 CHRNA5 CYLD CYP2E1 DTNA DYNLL1 FGFR3 GAPDH GPC4 HAVCR1 HMOX1 HUNK HUS1 ICOS IGHMBP2 INO80B IPPK ITPKA KCNK15 KIF17
KRIT1 KRT18 LHX1 LILRB3 LMO4 LPCAT4 LSM14A MAP2K2 MEIS3P1 MTMR7 NBR1 NCR3 NPRL3 NRG1 OSBPL7 PLA2G2E PPFIBP2 PPIA PPP1R10 PPP2R5B PRPF4 PSORS1C2 RGS9 RMI1 SERPINA6
SLC25A13 SOS2 TXNRD1 UCP3 YME1L1 ZNHIT6
